Kras-Usp22Wt Kras-Usp22Ko Myeloid Progenitors GSE103724 1
Mus musculus, Enrichr library RNAseq Automatic GEO Signatures Mouse

Study: GSE103724
Set type: genes differentially expressed between conditions of a GEO RNA-seq study

Up-regulated or higher (250):
Abcb8, Acss1, Adi1, Ahcy, Akap1, Akr1b1, Alad, Apba1, Apex1, Ass1, Atad3a, Atic, Axl, Bcap29, Bcat1, Bco2, Bex6, Bloc1s2, Bphl, Bri3bp, Bzw2, C1qbp, Calhm2, Casp6, Ccl9,
Ccnd2, Cd244a, Cd68, Cd99l2, Cds1, Chlsn, Cluh, Cnn3, Colgalt1, Coq3, Cryl1, Csf1r, Cst7, Ctnnd1, Ctnnd2, Ctsc, Ctsg, Ctss, Cyp4f16, Cyp8b1, Cysltr1, Dctpp1, Ddit4, Ddx10, Ddx21,
Dync2i2, Eif1a, Elane, Endod1, Evl, Ext2, F13a1, Fads1, Fads2, Fads3, Fbl, Fbp1, Fcrla, Fgfr1, Fkbp1a, Fkbp1b, Flt3, Frmd4b, Ftsj3, Fubp3, Gaa, Galk1, Gbp3, Gcsh, Glce,
Gm10259, Gm15433, Gm26920, Gm28438, Gm4631, Gm7463, Gm7816, Gnl3, Gramd2b, Grwd1, Gsto1, H1f2, H2-DMb2, H2ac23, Haao, Hacd3, Hadh, Heatr3, Hfe, Hmgn1, Hspa9, Hspd1, Hspe1, Iars1, Idh2,
Ifi203, Ifi211, Ifi30, Ighm, Ighv2-9, Igkc, Igkv1-117, Igkv1-88, Igkv10-94, Igkv12-89, Igkv4-53, Igkv4-80, Il6st, Impdh2, Jchain, Kcnip3, Kctd14, Khdc1a, Khk, Klf4, Kmo, Kyat3, Lacc1, Lap3, Lgals1,
Lifr, Lpxn, Lrpprc, Lrrc8b, Ly86, Mccc2, Mecr, Mef2c, Met, Mgl2, Mif, Mrps28, Ms4a6c, Mt1, Mtap, Mthfd1, Mthfd1l, Muc13, Mybbp1a, Nek6, Nhp2, Nme1, Nme2, Nmnat3, Nop16,
Nphs1, Npm1, Npm3, Nrg2, Nsun2, Nucleolin, Nudt19, Pabpc4, Palld, Parp1, Pccb, Pdcd4, Pdk1, Pdxk, Pebp1, Pepd, Pes1, Pex11a, Phb1, Phgdh, Phlpp2, Pik3ip1, Pitrm1, Pla2g12a, Plekha1,
Pogk, Pou2f2, Ppfia4, Prcp, Prdx1, Prdx2, Prdx4, Prmt5, Prmt7, Prr5, Ptpro, Qdpr, Qpct, R3hcc1, Rangrf, Rcbtb1, Retsat, Rgs10, Rpl10a, Rpl12, Rpl15-ps3, Rpl34, Rpl36a-ps2, Rpl5, Rps12,
Rps23, Rrp15, Rtn1, S100a10, Cd36, Scd2, Scpep1, Selenow, Serpinb6b, Serpinf1, Sfxn3, Shmt2, Siglech, Slc14a1, Slc15a2, Slc16a1, Slc19a1, Slc25a4, Slc7a5, Lat2, Smyd2, Sod1, Spint1, Spire1, Srm,
Sting1, Suclg2, Sulf2, Sult1a1, Tcf4, Tfpi, Tgfbi, Thbd, Thop1, Thyn1, Tifa, Timcc, Tmem109, Tmem97, Tnfrsf13b, Tnni2, Trap1, Trem2, Tspan31, Tsr1, Txndc5, Uck2, Wdr12, Wdr43, Xxylt1

Down-regulated or lower (250):
4930438A08Rik, 6430548M08Rik, 9830107B12RIK, A530064D06RIK, Abtb2, Acp3, Actn1, Acvrl1, Adam8, Aldh3b3, Ampd3, Ankrd22, Ankrd33b, Ano10, Anxa11, Apoo-ps, Arap3, Asns, Atg9a, Bcar3, Bmpr1a, Bmx, Bst1, C5ar1, Capg,
Ccr1, Cd177, Cd300lb, Cd300ld, Cd33, Cd55, Cd9, Cdk2ap1rt, Ceacam1, Ceacam10, Cebpe, Cfap43, Chi3l1, Chil5, Chit1, Ckap4, Cldn1, Clec4a2, Clec4d, Clec4e, Coxfa4l3, Cped1, Crispld2, Cxcr2, Cybb,
Dab2ip, Dach1, Dapk2, Degs1, Dennd2a, Dgat1, Dmpk, Dmwd, Dusp6, Edaradd, Ednra, Ehd1, Eif4e3, Elovl7, Ets1, Evi2, Evi2b, F5, Fam222b, Fbxo10, Ffar2, Fgd3, Fgr, Flot1, Fmo5,
Fnbp1l, Fosl2, Fpr1, Fpr2, Gbp2b, Gca, Glipr2, Gm10232, Gm10709, Gm15823, Gm28042, Gm45234, Gm5900, Gm6039, Gm8091, Golim4, Gpat3, Gpr27, Gpr84, Gpsm2, Gpsm3, Grina, Hacd4, Hal, Hdc,
Hlx, Ica1, Ifit1bl2, Ifitm6, Igf1r, Il18r1, IL1F9, Il1rn, Ipcef1, Irak3, Itgb2, Itgb2l, Itgb3, Jag1, Kbtbd7, Lcn2, Lcp2, Lct, Lhfpl2, Lilrb4a, Lilrb4b, Lima1, Lipg, Litaf, Lmo4,
Lrg1, Ltb4r1, Ltf, Ly6a2, Ly6g, Ly6g5b, Ly75, Maml1, Map3k15, Marchf8, Mcemp1, Mctp2, Megf9, Mettl9, Mgam, Mgll, Mgst1, Mid1, Mmp25, Mmp8, Mmp9, Mocos, Mppe1, Mpzl1, Mrgpra2b,
Mxd1, Nfe2, Nlrp12, Nod1, Nt5e, Numb, Oas1g, Oas2, Oas3, Osgin1, Padi4, Pbxip1, Pde2a, Pdlim7, Phospho1, Pilra, Pilrb1, Pilrb2, Pla2g7, Plau, Plaur, Plekhg1, Plekhm1, Pnpla1, Ppp1r3b,
Prkcb, Prr13, Ptafr, Ptgir, Pxn, Pygl, Rab3d, Rap1gap2, Rasgef1a, Rasgrp4, Rasl11b, Rdh12, Reck, Retnlg, Rhou, Rin2, Ripor2, Rnd1, Rnf144a, Rnf19a, Rpl34-ps1, Rps6ka2, Rtp4, S100a6, S1pr4,
Sec16b, Selenon, Serpinb10, Sh3bp5, Siglece, Slc15a3, Slc16a3, Gda, Slc25a24, Slc2a3, Slc31a2, Slc40a1, Slfn1, Slpi, Smim5, Sqor, St3gal5, Stk39, Stx11, Tango6, Tarm1, Tcp11l2, Tesc, Tesk2, Tex13b,
Tex15, Tiam2, Timp2, Tinagl1, Tmcc1, Tmem154, Tmem71, Tnfsf13b, Tob1, Trem1, Treml4, Treml6, Trib1, Trim30b, Trp53inp2, Usp22, Vasp, Vcl, Vsir, Zdhhc18, Zfp608, Zfp773, Zfp831, Zmpste24, Zswim6
